Atopic Complicated Eczema Herpeticum GSE60481 1
Homo sapiens, Enrichr library RNAseq Automatic GEO Signatures Human

Study: GSE60481
Set type: genes differentially expressed between conditions of a GEO RNA-seq study

Up-regulated or higher (250):
HGSNAT, KCNQ1, KLF7, KIAA0753, LLGL2, DENND1C, EIF3L, TBXAS1, STAB1, UMODL1, ACAD8, NHS, WDR54, BMF, ELP1, KYAT1, SMIM35, AMPD2, H2AZ2, ARHGAP4, MIMS2, P4HTM, CD302, MAPK14, NDRG3,
ESYT1, GAPT, GLCE, ATPSCKMT, UBE4B, PAGR1, LFNG, RPL17, TRPV1, ARL2BP, SSBP2, TBC1D14, ZNF589, ANKRD42, ZNF362, ATG9A, S100A4, MOSPD3, KCNAB2, DUSP7, GRAMD4, MTFR1L, MXD4, PREPL, APBB1IP,
ATRN, ANKZF1, FRAT2, IFT27, CLEC11A, ABHD15, NHERF1, PCYOX1, APPL2, USF2, SNX29, SAP25, PPOX, UBL4A, DLEC1, PXMP2, PIK3R2, ALKBH7, LIN7B, GJB6, TPCN1, PRXL2B, PSTPIP1, GLIPR1, RP13-104F24.3,
UBXN11, KBTBD7, IFT88, STX10, PPM1L, CRTAP, LRRC45, PLCB2, CNNM2, TMC8, RP11-44F14.1, TSLIG3C, PTGFRN, GPATCH11, KLHDC2, BRICD5, LINGO3, TAFAZZIN, EXD3, CERK, HYI, LTA4H, ENKD1, THYN1, CALCOCO1,
YPEL3, EEF1G, PLB1, LIME1, EEF2K, FRAT1, IMPA2, HABP4, CEP78, ASRGL1, ARHGEF4, CD14, CEP131, PSRC1, ASB13, FAM43A, DVL1, RGS14, TMC6, TMEM71, RAB3A, FBXO9, IFT172, JAML, DNAJC4,
SLC2A4RG, ATP2B1, CD101, FAM219B, VPS26B, BRAT1, SPICE1, CAT, ABCC5, DEF8, CD4, CRY1, CD52, TTLL1, ASB1, DRC10, ANXA9, MAP3K3, DPH5, SNX30, ZSCAN2, SLC46A2, ATG16L2, EZH1, RP11-799D4.1,
CNPY4, SIGIRR, SLC25A42, ARHGAP35, ARRDC2, KCTD15, GRK2, PORCN, DBP, PXN, CARNS1, TMT1A, MAML3, RP11-927P21.5, DHRS13, PID1, PIH1D1, DHRS11, KLC4, MAPKBP1, DGKZ, RPS27A, LBR, DEPDC7, HACL2,
TMEM107, RPL5, NOXA1, HDAC5, COL6A3, MAPK3, ZBED11, RPL7, SUGP2, TRERF1, KCTD7, SNX18, NLRP1, IRS2, MINDY1, SLC46A3, WDR37, LYPD3, GHDC, RCN3, TRIM65, PACS2, CRYL1, TTC13, PGP,
ANO8, HAL, SLC43A1, SDK2, SOCS7, DPEP2, WBP1, BRI3BP, ACTR1B, CBX7, ZNF318, OPRL1, LRCH4, POMT2, PKP4, RAB37, DSTYK, ALAD, CABIN1, PFDN5, PLEKHM1P1, RPS7, PRKAR2A, C12orf57, CTNNBIP1,
BACE1, SEMA4C, NPRL2, SYTL1, ATP5IF1, GDPD3, ESYT2, FXYD5, HADH, CNN2, EGLN1, HACD2, IFFO2, KLHDC3, CTSF, SEMA6C, RPL23, RPL4, KDM1A, UQCRB, B4GAT1, FXYD7, ZHX3, MAN2A2, TMEM94

Down-regulated or lower (250):
AC009950.1, ACSL1, ADAR, AIDA, AMBRA1, AMER1, ANKFY1, ANKIB1, APOBEC3A, APOL1, APOL2, APOL3, APOL6, ARHGEF3, ARL5B, ATF3, ATF5, AXL, AZI2, BAG1, BAZ1A, BCL2L14, BLZF1, BST2, C1GALT1,
C21orf91, CARINH, CASP10, CASP4, CCDC71L, CCL8, CCNK, CD164, CD2AP, CD38, CD80, CDC73, CDK17, CFLAR, CHMP5, CHST12, CIB2, CMPK2, CMTR1, CNP, CPEB2, CSRNP1, CXCL11, CYP2J2, DCK,
DCP1A, DDX60, DDX60L, DERL1, DGLUCY, DHX58, DNAJA1, DRAP1, DTX3L, DYNLT1, ECE1, ECPAS, EFR3A, EHD4, EIF2AK2, ELF1, ELF4, ENDOD1, EPSTI1, EXOC2, FBXO6, FCHSD2, FMR1, FYTTD1, GCH1,
GMPR, GPBP1, GTPBP1, GTPBP2, HDX, HELB, HELZ2, HERC5, HERC6, HERPUD2, HESX1, HIRA, HSH2D, HSPA8, IDH3A, IDO1, IFI16, IFI35, IFI44, IFI44L, IFI6, IFIH1, IFIT1, IFIT2, IFIT3,
IFIT5, IFITM1, IFITM2, IFITM3, IL15RA, IL1RN, IL4I1, IRF2, IRF7, ISG15, ISG20, KIAA0040, KLF6, KLHDC7B, KPNB1, LAG3, LAMP3, LGALS3BP, LGALS9, LPIN2, LRRN2, LY6E, MASTL, MCL1, MCOLN2,
ME2, MKRN1, MORC3, MOV10, MVB12A, MX1, MX2, N4BP1, NAPA, NBN, NCOA7, NEXN, NMI, NT5C3A, NUB1, NUDCD1, OAS1, OAS2, OAS3, OASL, ODF2L, OGFR, OTUD4, PABIR3, PARP10,
PARP11, PARP12, PARP14, PARP9, PATL1, PCGF5, PGAP1, PHF11, PI4K2B, PLSCR1, PMAIP1, PML, PNPT1, PPM1K, PPP2R2A, PRKAG2, PRKD2, RAB3GAP1, RANGAP1, RASGEF1B, RBBP6, RBCK1, RBM7, RBMXL1, RGS1,
RIGI, RNF19B, RNF213, RNF31, RP11-820K3.2, RSAD2, RTCB, RTP4, SAMD9, SAMD9L, SCLT1, SETX, SHFL, SLC25A28, SLC37A1, SLC38A5, SMARCA5, SMCHD1, SMG7, SOBP, SP100, SP110, SP140, SPATS2L, SRGAP2,
SRGAP2B, STAT2, STAT5A, STIMATE, STK33, STX17, TANK, TBC1D1, TDRD7, TENT4A, TENT5A, TLE4, TLK2, TLR3, TMEM126B, TMEM140, TMEM62, TNFSF10, TNK2, TOMM20P2, TOP1, TOR1B, TRAF2, TRAFD1, TRANK1,
TREX1, TRIM14, TRIM21, TRIM22, TRIM25, TRIM38, TRIM5, TRIM56, UBE2L6, UBE2Z, UBFD1, USP15, USP18, USP25, USP42, USPL1, WDFY1, XAF1, XRN1, YEATS2, ZBP1, ZCCHC2, ZFYVE26, ZNFX1, ZNRF2
